# BRD-K06765193_(E)-2-(1H-Benzoimidazol-2-yl)-3-(5-nitro-furan-2-yl)-acrylonitrile BRD-K06765193_A375_6.0_h_10.0_um

Organism: Homo sapiens
Source: Harmonizome dataset LINCS L1000 CMAP Signatures of Differentially Expressed Genes for Small Molecules
Set type: small molecule perturbation
Association: gene-small molecule associations by differential expression of gene following small molecule perturbation
Measurement: gene expression by L1000 assay

Increased expression (54):
1060P11.3, AKR1C1, AKR1C2, ANKRD12, ARC, ATF3, CD52, CDH1, CDKN1A, CHAC1, CHI3L2, CKS2, CLU, CTH, DDIT4, DHRS2, DLK1, DNAJB1, DNAJB4, DUSP5, ELANE, GADD45A, GADD45B, GAL, GCH1,
GPM6B, GREB1, GULP1, H1-2, H2BC12L, HERPUD1, HMOX1, HSPA1A, HSPB8, HSPH1, IER5, IFRD1, JUN, ME1, MEG3, MIR22HG, NCOA3, NEAT1, PAPSS2, PMAIP1, PTP4A1, SAT1, SLC7A11, SRGN, STC2,
TUFT1, XBP1, ZFP36, ZNF331

Decreased expression (42):
- ACP6 (acid phosphatase 6, lysophosphatidic)
- CAV1 (caveolin 1)
- CSGALNACT1 (chondroitin sulfate N-acetylgalactosaminyltransferase 1)
- DKK3 (dickkopf Wnt signaling pathway inhibitor 3)
- DUSP6 (dual specificity phosphatase 6)
- EFNB2 (ephrin B2)
- ENC1 (ectodermal-neural cortex 1)
- ERBB3 (erb-b2 receptor tyrosine kinase 3)
- EXT1 (exostosin glycosyltransferase 1)
- FABP4 (fatty acid binding protein 4)
- FLRT2 (fibronectin leucine rich transmembrane protein 2)
- FST (follistatin)
- HMGA2 (high mobility group AT-hook 2)
- IFI16 (interferon gamma inducible protein 16)
- IL27RA (interleukin 27 receptor subunit alpha)
- IRS1 (insulin receptor substrate 1)
- ISOC1 (isochorismatase domain containing 1)
- KRT7 (keratin 7)
- LAMB1 (laminin subunit beta 1)
- LGALS1 (galectin 1)
- LRP4 (LDL receptor related protein 4)
- MARCKSL1 (MARCKS like 1)
- MOK (MOK protein kinase)
- MRPL15 (mitochondrial ribosomal protein L15)
- NR2F1 (nuclear receptor subfamily 2 group F member 1)
- OLFM4 (olfactomedin 4)
- OSBPL10 (oxysterol binding protein like 10)
- PPARG (peroxisome proliferator activated receptor gamma)
- PPP3CA (protein phosphatase 3 catalytic subunit alpha)
- PSPH (phosphoserine phosphatase)
- RFC5 (replication factor C subunit 5)
- RGS5 (regulator of G protein signaling 5)
- RNF128 (ring finger protein 128)
- RRS1 (regulator of ribosome synthesis 1)
- SPARC (secreted protein acidic and cysteine rich)
- TARBP1 (tRNA guanosine 2 -O-methyltransferase TARBP1)
- TFPI2 (tissue factor pathway inhibitor 2)
- TGFA (transforming growth factor alpha)
- TIMM9 (translocase of inner mitochondrial membrane 9)
- TM4SF1 (transmembrane 4 L six family member 1)
- TNS3 (tensin 3)
- VCAN (versican)
